Organism: Mus musculus
Source: Enrichr library RNAseq Automatic GEO Signatures Mouse
Set type: genes differentially expressed between conditions of a GEO RNA-seq study

Up-regulated or higher (250):
Ces2g, Inpp4b, Gprc5b, Smpdl3b, Stil, Dram1, Naa50, Gdnf, Rprd1a, Plod2, Lama4, Cxcl5, Ero1a, Intu, Tgfb2, Mrc1, Ccdc186, Gm8369, Ctsc, Il22ra1, Atp6v1g1, Cxcl3, Hsdl1, Mreg, Kpna3,
Mapk6, Tsku, Ckap2, Ybx3, Matn4, Hif1a, Zfp385a, Kpna1, Pi4k2b, Mcam, Slc11a2, Tfdp1, Nucb2, Ncaph, Dusp4, Zfp365, Orai2, Slc4a11, Timcc, Dock11, Vcan, Srgap3, Usp39, Atp8b3, Pgs1,
Tec, Nup210l, Atp6v1b2, Ly75, Cdc42bpg, Lhfpl2, Rnd1, Plcxd2, Dyrk3, Apobec1, Dagla, Iqgap3, Etv4, Pmm1, Ccl2, Il33, Celf5, Sgsm2, Purb, Gosr2, Blm, Knop1, Ric1, Icam1, Cyp20a1,
Oga, Ap3m1, Pgpep1, Glrp1, Top2a, Steap4, Psd3, Esd, Dck, Fam13b, Mapkapk3, Ak1, Ptprj, Saa3, Eif5a2, Ctps1, Cct8, Dtl, Tbkbp1, Bst2, Robo3, Kirrel3, Cntnap5a, Aldh3a2, Stab1,
Naa25, Rad51, Ugcg, Ei24, Plxdc2, Chaf1a, Fanci, Stra6, Adss1, Ascc3, Map4k4, Cenpf, Rgs16, Cxcl2, Tacc3, Cep43, Ikbke, Stx3, Gbp4, Tnfaip2, Cox5a, Mcpt8, Pilra, RP24-560O24.2, Itga2,
Hipk3, Stxbp1, Orm1, Zfpm2, Trim11, Ccnf, Pex19, Lrrc32, Cad, Tedc1, Galnt7, Fkbp1a, Cpt1c, Nr4a1, Ca12, Ch25h, P2ry2, Aebp1, Irak3, Orm3, Sytl1, Tbc1d24, Parp10, Sec23a, Atp2b1,
Ccbe1, Atp8b2, Lcn2, Fas, Rassf6, Pnp, Serpine2, Far1, Smim15, C1galt1c1, Cybb, Mcm7, Dtx4, Hycc1, Hp, Ier3, Csf1, Actg1, Odf2, Ms4a4d, Gart, Lpcat4, Nfkb2, Ccp110, Eda2r,
Spag5, Eeig2, Ddx39a, Tnfrsf1b, Micall2, Atad2, Tef, Pmaip1, Zc3h12a, Zc2hc1a, Dynlt3, Mtus1, Rffl, Laptm4a, Pdlim5, Tnip3, Rcor1, Cstb, Tpm4, Lynx1, Atf3, Mcfd2, Slc35e1, Cxcl1, Cdk6,
Pidd1, FUT10, Notch3, Nr1d2, Itgb3, Nsun2, Gls2, Cxcl16, Otud6b, Ppic, Ttll7, Ptp4a3, Tspan3, Pgrmc2, Cd44, Dcaf7, Aldh1l1, Ccnb1, Atg9b, Hmcn2, Prrg4, Ms4a6b, Serpina3g, Uaca, Nectin2,
Tnfaip3, Mdm2, Slc1a2, Gopc, Mcm3, Eif4ebp2, Ccdc88b, Lif, Cxadr, Gbp6, Bcl2l13, Gm15280, Apaf1, Knstrn, Hsf2bp, Lrig1, Lrrc59, Sar1a, Nek2, Pimreg, Eif2s3x, Tspan7, Gnpnat1, Mfsd6, Sae1

Down-regulated or lower (250):
2310022B05Rik, Abcc6, Abhd14b, Abhd2, Acadm, Acnat1, Acot1, Adamts1, Adarb1, Adi1, Afm, Ago1, Ahcy, Ahcyl2, Akr1c19, Akr1d1, Aldob, Angptl4, Ank3, Ap1g2, Apoa1, Apoe, App, Arhgef26, Arrb1,
Arsb, Aspa, Atf7, Atp1a1, Atp6v0a1, AU040320, B4galt5, Bex1, Bkgd, Bmf, C2cd2, C2cd4c, Cacna1h, Cacna2d1, Cadm1, Camk2n1, Ccdc198, Cdh6, Cep350, Cfi, Chsy1, Cideb, Clcn5, Cmbl, Col27a1,
Corin, Cpq, Creb3l3, Csad, Ctso, Cttnbp2, Cyp2c68, Cyp2d22, Cyp2j5, Cyp2j6, Cyp4f14, Dab2, Dag1, Dclk3, Ddc, Dennd5b, Deptor, Dhrs3, Dhrs4, Dipk2a, Crp, Dnajc22, Dnm3, Dock1, Dock8,
Dop1b, Dsp, Eepd1, Efnb1, Entpd2, Erap1, Erc1, Etl4, Fam171b, Fam3a, Fam89b, Fgf1, Fgfr2, Fgfr3, Fgfr4, Foxg1, Foxo4, Foxq1, Fzd4, Fzd7, Galns, Gamt, Garem1, Gc, Ghr,
Gjb1, Glis2, Gm10240, Gm13370, Gm43517, Gpc6, Gpd1, Gstz1, Hadh, Haghl, Hps4, Id2, Idh2, Igf1r, Igsf1, Igsf11, Il13ra1, Ildr2, Irgm1, Irs1, Kcnab1, Rbp2, Kif16b, Klb, Lamc1,
Lhx6, Lipa, Llgl2, Lpcat3, Lrtm2, Maf, Maml3, Man2a1, Map4k3, Mdfic, Mfsd11, Mgat5, Mims2, Mov10, Msi2, Mtss1, Mylk, Myo15b, Myo1e, Myo6, Nacc2, Naga, Ncald, Ndrg1, Neo1,
Nipsnap1, Nmnat3, Nnt, Nostrin, Notch2, Npnt, Nrbp2, Nrep, Onecut1, Onecut2, Oxr1, Pcbd1, Pctp, Pcyt1b, Pdgfc, Pdgfd, Pdzk1ip1, Peak1, Pfkfb3, Phf8, Pigs, Pik3c2g, Pik3r1, Pkhd1, Plekha1,
Plekhg2, Pnisr, Porcn, Ppara, Ppp2r3a, Prkd3, Proc, Prodh2, Prpsap1, Prune1, Ptprb, Pxmp4, Pyroxd2, Qpct, Qsox1, Rab3ip, Rapgef4, Rassf5, Rbp1, Ripor1, Rorc, Rreb1, Rtn4rl1, Rybp, S100a1,
Satb2, Scn9a, Serpinb6b, Shank2, Slc22a5, Slc23a2, Slc38a3, Slc3a1, Slc4a3, Slc6a6, Slc7a7, Slc9a9, Slco1a6, Smpd2, Smtnl2, Xdh, Sox5, Sox6, Sox9, Spp2, Srrm2, St3gal5, Stc2, Suclg2, Suox,
Tcf7l2, Tdrp, Tgfbr3, Tle2, Tm7sf2, Tmbim6, Tmem135, Tnrc18, Tor1aip1, Tor2a, Tpt1, Trim24, Trp53inp2, Tshz1, Tshz2, Ttr, Ttyh3, Vegfa, Wdfy3, Wdr13, Wls, Wnt4, Zbtb20, Zfp395, Zfpm1

Gene set: Speckles Key 3D Organization GSE130805 1
Study: GSE130805
